Organism: Mus musculus (genes given as human orthologs)
Source: Harmonizome dataset GEO Signatures of Differentially Expressed Genes for Gene Perturbations
Set type: gene perturbation
Association: gene-gene associations by differential expression of gene A following perturbation of gene B
Measurement: gene expression by microarray

Increased expression (189):
ABCA7 ACTL6B ACTRT2 ACVRL1 ADAT1 AMBP ANGPT2 ANKRD13C AP1G2 APC APPL1 ARAP2 ARHGEF3 ARIH1 ATAD3A ATF6B ATP10A ATP11C BACH2 BMP6 CAAP1 CADPS CASP3 CAVIN2 CBFA2T3
CBR4 CCDC136 CCR10 CCR7 CD99L2 CDPF1 CERK CFAP97 CFHR1 CFLAR CHD1 CHD1L CKM CLYBL CMC4 COPS7B CREB3L4 CSGALNACT1 CYP27A1 CYP46A1 CYP7A1 CYS1 DAZAP2 DECR2 DENND2B
DLG1 DMC1 DNAJC11 DUSP14 EDF1 EGR4 ELK4 ELL2 ELOVL7 EPHX1 EPS15 FABP2 FAHD1 FBF1 FGD3 FGFR2 FMN2 FOXK2 FPGS FXYD3 GAB2 GABRG3 GBE1 GBP6 GGT1
GLOD4 GOLPH3L GPR137B GRIA1 HAL HEPH HEY2 HHIP HSD17B13 INSM2 ITGA2 JUP KALRN KANK2 KCNMB1 KIAA1191 KLF12 KLF13 LARP6 LGALS2 LRP5 MAL2 MAN2B1 MAPK14 MBIP
MDM2 MLF2 MOBP MR1 MRE11 MUM1 MYCN MYORG NADK NAXE NPR1 NUDT16L1 NUMBL NUP42 NUP88 P2RY2 PARS2 PCDHB15 PCSK4 PDRG1 PEX2 PGF PGK2 PIKFYVE PNO1
POC5 POLR3A POLR3GL POP5 PPY PRNP PSME3IP1 PSME4 PTK6 RALBP1 RASGRF1 RBFOX1 RCAN1 ROM1 RRS1 S100A4 SAA2-SAA4 SCG3 SCN10A SCNM1 SEC63 SEMA6B SLC10A3 SLC17A1 SLC1A2
SLC5A7 SLCO5A1 SLFN12L SMARCC1 SMC3 SMC6 SMPDL3A SMS SNAI1 SNRNP27 SORBS3 SPAG1 SPZ1 STAT2 STC2 SUDS3 TAS1R1 TBC1D20 TBX1 TCTN2 TCTN3 TEFM TEX12 TFAP2C TJP3
TMEM45A TRIM17 TSNAX TTC5 UBR1 VPS25 WDR81 WNT10B WSB2 ZDHHC12 ZNF143 ZNF24 ZNF443 ZNF865

Decreased expression (292):
MCM2, DLC1, MRPL24, PSMB8, KEL, ACTB, FTL, RPS7, ARMC10, RPS3, CRELD2, CDA, SASS6, EIF3G, SLC16A7, POLD2, RPS28, SKIC2, SEC61G, RPL18, RIBC1, OMA1, IMPA1, ATP6V1H, GALNT1,
COXFA4, PIAS4, GGA1, SYAP1, SET, GALNT6, RPS23, FXYD4, RPS11, SHCBP1, TRAT1, FGB, RPL7, SLC35B4, PSMC3, FFAR2, DEK, TSPAN9, LIPT2, DNAJC9, RPS2, PRODH2, SYCP3, CDK4, LRWD1,
NACA, RABGGTA, SEMA6D, GPX1, PRELID3B, PSMA2, VASP, BMP8A, MOK, NGDN, RPL4, TUBB2A, LEMD2, MMP13, NOC2L, VAT1, RUNX1T1, CLINT1, UFSP1, PHPT1, SATB1, SDHB, BLVRA, CRY1, RAE1,
BCL11B, ASXL1, BANF1, UBE2C, SLC25A3, ZNF878, MCM6, TEKT1, ACADM, CYBA, BUB1B, REXO1, RPL11, STUB1, MSR1, HLA-DMA, NDUFS3, FEN1, LTBR, GALK1, RCC1, NUDCD2, RPS10, ATXN7L3B, ECI2,
MAPK3, GINS4, PRPS1, GNE, RPS15, GPSM2, ARHGAP18, USP14, RPL7A, MPV17, COL14A1, SLC39A8, PAM16, CCT2, SESN3, CNBP, CDCA7, RPS5, APP, ERH, CCND3, IL21R, KATNB1, PGLS, PAF1,
PARK7, RDH16, SLC25A11, TMEM147, RACK1, HADHB, NME2, MSRB1, XRCC1, JAK2, NSUN2, PLSCR1, EIF3D, FTH1, RCSD1, KRT17, EEF1G, TALDO1, SRFBP1, HNRNPH3, GPATCH4, APEX2, LCK, WTAP, RAMP1,
KERA, POLR2I, SLPI, RAB7B, HIGD2A, GPD2, BRD2, POLR1C, EEF1A1, PJA2, RPS13, PAFAH1B3, MYCBP2, ZNF354B, EIF3K, TMEM165, SWI5, NGRN, CCT7, PDLIM7, CD86, SERINC4, ATP5MF, CDK1, RPL28,
IMP3, MRPS28, MCM10, ZNF277, NIN, PAIP2, ATP5PD, SFRP1, DDB1, RPL10, UBE2D1, MPST, MTA2, EIF4A3, YWHAE, GABRA2, MOGS, HDLBP, AKR1A1, DNTTIP1, COX14, DLD, ATP5F1B, HACL1, RPL8,
ADARB1, EEF2, CDK14, RPLP0, FAM20B, ZNF639, LXN, PSME1, MANBAL, MRPL12, ATG13, APBB3, ECH1, AIMP1, ABCC6, CDC6, MIER2, GMNN, GTF3C5, TOP1, FKBPL, EPB41L2, HAT1, TLN1, PPIA,
SLC15A3, RHBG, MRFAP1, PTPRCAP, RPL26, AP2S1, ATP6V0C, SLC4A1, PITX1, MSL1, IPO4, SNRPB, EDRF1, CTNNBL1, MAPKAPK5, RPS14, MAGOH, TSG101, MYL10, PRDX3, NTRK3, ADRB1, NDUFA3, EEF1B2, CEP57L1,
PPP1CA, ZNF768, SLC7A13, PSTPIP1, RPS17, MAP4K1, DUS3L, TDG, BCL7C, ELOC, NDUFB7, EIF4H, SEC23A, KDELR2, MRPS21, NDUFS2, DDX41, HSPE1, HSP90AB1, UBL3, MRPL58, CENATAC, ACP1, ATP5MC2, FKBP4,
HSPA5, CCT5, CHCHD4, ACSS2, CDC123, PCBP1, KLF10, HTR2C, TFDP1, NDUFB10, RPS15A, TMCO4, XPNPEP1, ELK1, VBP1, FUOM, CCNB2

Gene list: AIRE_KO_GDS2015_33_mouse_thymic epithelial cells
Study: GDS2015
Link: http://www.ncbi.nlm.nih.gov/geo/query/acc.cgi?acc=GDS2015
